# valproic acid-348

Organism: Homo sapiens
Source: Harmonizome dataset CMAP Signatures of Differentially Expressed Genes for Small Molecules
Set type: small molecule perturbation
Association: gene-small molecule associations by differential expression of gene following small molecule perturbation
Measurement: gene expression by microarray

Increased expression (99):
- ADK (adenosine kinase)
- ALLC (allantoicase)
- ALS2CL (ALS2 C-terminal like)
- AMN (amnion associated transmembrane protein)
- AMT (aminomethyltransferase)
- ANK2 (ankyrin 2)
- AURKA (aurora kinase A)
- BAIAP2 (BAR/IMD domain containing adaptor protein 2)
- CA5A (carbonic anhydrase 5A)
- CASP8 (caspase 8)
- CCDC85C (coiled-coil domain containing 85C)
- CD209 (CD209 molecule)
- CDK5RAP2 (CDK5 regulatory subunit associated protein 2)
- CHRNA2 (cholinergic receptor nicotinic alpha 2 subunit)
- CNKSR1 (connector enhancer of kinase suppressor of Ras 1)
- CNP (2',3'-cyclic nucleotide 3' phosphodiesterase)
- CORO1B (coronin 1B)
- CPNE7 (copine 7)
- DXO (decapping exoribonuclease)
- DYRK2 (dual specificity tyrosine phosphorylation regulated kinase 2)
- EFR3B (EFR3 homolog B)
- EID1 (EP300 interacting inhibitor of differentiation 1)
- ENTPD3 (ectonucleoside triphosphate diphosphohydrolase 3)
- ERN2 (endoplasmic reticulum to nucleus signaling 2)
- ETV1 (ETS variant transcription factor 1)
- EXOC6B (exocyst complex component 6B)
- F8 (coagulation factor VIII)
- FAM50B (family with sequence similarity 50 member B)
- FAM89B (family with sequence similarity 89 member B)
- FANCA (FA complementation group A)
- FCAR (Fc alpha receptor)
- FGFR1 (fibroblast growth factor receptor 1)
- GAST (gastrin)
- GLIPR1 (GLI pathogenesis related 1)
- GREB1L (GREB1 like retinoic acid receptor coactivator)
- GTF2F2 (general transcription factor IIF subunit 2)
- HBS1L (HBS1 like translational GTPase)
- HIF1AN (hypoxia inducible factor 1 subunit alpha inhibitor)
- HOXC10 (homeobox C10)
- HTR6 (5-hydroxytryptamine receptor 6)
- ICAM1 (intercellular adhesion molecule 1)
- JAKMIP2 (janus kinase and microtubule interacting protein 2)
- KIR3DS1 (killer cell immunoglobulin like receptor, three Ig domains and short cytoplasmic tail 1)
- LARP7 (La ribonucleoprotein 7, transcriptional regulator)
- LEMD3 (LEM domain containing 3)
- LINC00216 (long independently transcribed non-coding RNA 216)
- LINC00574 (long independently transcribed non-coding RNA 574)
- MEGF6 (multiple EGF like domains 6)
- MOG (myelin oligodendrocyte glycoprotein)
- MPPE1 (metallophosphoesterase 1)
- MPZL1 (myelin protein zero like 1)
- MYL4 (myosin light chain 4)
- MYO15B (myosin XVB)
- N4BP2L2 (NEDD4 binding protein 2 like 2)
- NCR2 (natural cytotoxicity triggering receptor 2)
- NLE1 (notchless homolog 1)
- NOP16 (NOP16 nucleolar protein)
- NR1I2 (nuclear receptor subfamily 1 group I member 2)
- NUP160 (nucleoporin 160)
- OASL (2'-5'-oligoadenylate synthetase like)
- PCP4 (Purkinje cell protein 4)
- PDE7B (phosphodiesterase 7B)
- PDLIM7 (PDZ and LIM domain 7)
- PIGR (polymeric immunoglobulin receptor)
- PIGV (phosphatidylinositol glycan anchor biosynthesis class V)
- PKN2 (protein kinase N2)
- PON1 (paraoxonase 1)
- PPP3CB (protein phosphatase 3 catalytic subunit beta)
- PRELP (proline and arginine rich end leucine rich repeat protein)
- PTBP2 (polypyrimidine tract binding protein 2)
- RAPGEFL1 (Rap guanine nucleotide exchange factor like 1)
- RGSL1 (regulator of G protein signaling like 1)
- RIPK4 (receptor interacting serine/threonine kinase 4)
- RPL15 (ribosomal protein L15)
- RPL23AP32 (ribosomal protein L23a pseudogene 32)
- RRBP1 (ribosome binding protein 1)
- RUNDC3A (RUN domain containing 3A)
- SEMA5A (semaphorin 5A)
- SERINC5 (serine incorporator 5)
- SEZ6L (seizure related 6 homolog like)
- SLC17A4 (solute carrier family 17 member 4)
- SLC35A3 (solute carrier family 35 member A3)
- SMCHD1 (structural maintenance of chromosomes flexible hinge domain containing 1)
- SNX19 (sorting nexin 19)
- SOD2 (superoxide dismutase 2)
- SPON2 (spondin 2)
- STAT3 (signal transducer and activator of transcription 3)
- TIMM10 (translocase of inner mitochondrial membrane 10)
- TINAGL1 (tubulointerstitial nephritis antigen like 1)
- TMA16 (translation machinery associated 16 homolog)
- TMEM50A (transmembrane protein 50A)
- TNFSF4 (TNF superfamily member 4)
- TRIM2 (tripartite motif containing 2)
- UBE4B (ubiquitination factor E4B)
- WDR18 (WD repeat domain 18)
- ZFAND6 (zinc finger AN1-type containing 6)
- ZNF460 (zinc finger protein 460)
- ZNF589 (zinc finger protein 589)
- ZNF771 (zinc finger protein 771)

Decreased expression (96):
LMTK1, CLUHP3, ARHGEF10L, PRDM14, HDAC11, KLHL11, DAGLA, AIPL1, UBE2O, LZTS3, PMEL, TDRD12, CLXN, SOAT2, KCNC1, SQOR, SPINK2, SLC66A3, HMX1, FXYD6, KLHL25, XYLT1, EVI2B, CDK5, TREM1,
PPP2R2D, BCL9, FOLR2, POGLUT1, PPEF1, CCL21, SLC35E3, KDM5D, PTPN7, CDH17, CCL22, SCNN1B, PCSK7, KRT32, IMPDH1, BMPR1B, EVPL, ARHGEF28, ZNF702P, C8B, SSTR4, FOXRED2, NNAT, MEPE, KRI1,
TFAP4, CTNNBIP1, DIO3, APOLD1, CENPO, GAL3ST4, THBS3, HIVEP3, AXIN1, SLC30A1, PRF1, CDK11A, KHDRBS3, CHGB, WDR19, ARHGAP45, DGAT1, USP27X, FAM110D, TCEA2, TSPAN32, H3C11, TCN1, SMYD5, DTX2,
GMIP, CD5, CAV3, TEDC2, SUSD4, NPTX1, PCDHB6, DSE, ST7L, CHIA, PDE12, VIM, VTCN1, CCL19, FKBP10, ZXDC, SETD1A, TCIRG1, THBS4, TMEM242, TRMT2A
